Silenced gene: TSC22D2
Species: Homo sapiens
Database: CM4AI KOLF21J CRISPRi Gene Perturbation Atlas, Harmonizome

Up-regulated genes (214):
SLC2A7, POU2AF1, TMSB15C, TTC4, U2AF2, CCN5, LTB, MYBPC3, LYPD5, TAS2R5, MT1M, SDR16C5, TMPRSS6, CLEC6A, HTRA3, AKR1D1, DYNAP, CBX8, CPHXL, CETP, ZNF444, GALNTL6, ATP1A4, SCN2A, ZNF772,
TMEM132D, ADH1A, MR1, SLFN14, CEMP1, PSMG3, NPPB, SPC24, DRC7, SLC18B1, NAT16, SMIM23, ITK, UXS1, PRKAR2B, LOXL4, METRN, SCGN, TXNDC8, KCNJ4, CYBB, CYP1A1, GP1BB, SCIN, TMEM132C,
CYP26C1, KLHL7, IFITM10, CCDC17, TRIM7, IKZF5, CDKN2A, VPS39, TMEM212, STYXL2, VMO1, KPNA5, TRIM50, GYPB, LDOC1, SRSF4, IFITM5, CCP110, SCGB3A1, TAS2R19, CDCP2, H4C12, FRMD7, KLHDC2, ZFHX2,
LRRC43, TOM1L2, SPMIP7, SIGLEC11, RAVER1, IL9R, OTX1, MLN, EZH2, MRLN, FLACC1, PLK1, TBC1D28, KANK3, CDK11B, SLX1B, GATA6, MARCOL, LYSMD1, ALG10B, LCNL1, CYP4A11, TIMM8A, OLFM4, EPHX4,
GPR21, OR10A3, HOPX, KLK12, OR52H1, PROZ, DYNLL1, GJA9, PSG8, EXOC1L, NLRP3, CCR8, CTSV, VWA7, CD5L, CCDC66, ABCD2, BOLA2, OR2J3, KCNA1, CHMP5, GALNT9, SPCS2, PTPN20, AKR7A3,
IDO2, PNOC, FAIM2, SGCA, VAV1, INMT, TNFSF4, SSTR1, CACFD1, NLRP14, CD22, POLR3C, PDCD1LG2, TMEM119, TDRD9, GATA4, NPM2, GSTT2B, HNF1B, GFRAL, ZIM2, IAPP, CIMIP2C, CAPSL, H2BC1,
ZPLD1, LIM2, RNF223, NKX6-1, CTNNA1, AMIGO1, AQP10, LTBP2, SLC39A12, PLPP5, PPP1R3A, LY6G5C, NRGN, DBX2, SIDT1, ASIC3, DAW1, HTR1B, ING5, SMIM35, SLC25A19, MAB21L2, GPR119, ZNF774, DEFB131B,
SKOR1, SLC35D3, PATE4, TSPAN8, PSMA8, PKP1, ALDH8A1, CDH10, B3GNT6, SELL, SPATA22, HAMP, RGS21, SOCS1, BEST3, SPATA32, CLDN22, SS18L2, ADAD2, HSPD1, GAD1, GFI1, SLC7A4, FBXO3, PPP1R2B,
SMIM22, GATA5, THEMIS, PAX4, LRRC53, SLC1A7, SPATA4, HAO2, METTL21C, OR51M1, WFDC9, RACK1, PIH1D1, ADPRS
